Organism: Homo sapiens
Source: Enrichr library LINCS L1000 Chem Pert
Set type: genes differentially expressed after treatment with a drug or compound
Resource: https://clue.io/

Up-regulated or higher (14):
ABHD2, ADRB3, APBB2, ASB4, B3GALT1, CACYBP, CCL18, CORIN, CRB1, DOCK9, DSP, ELK4, HADHB, IFNA2

Down-regulated or lower (24):
ATP1B1 BAG3 BEX4 COPS7B DBI GJD2 HTR3A HUNK IL22RA1 IMPDH1 ITCH KCNMA1 LMO4 NALF2 NQO2 NRP1 OR7A5 PGGT1B PPFIBP2 PPP1R14B SNAPC3 TBPL1 TRPM3 ZNF329

Set: CPC008 HT29 6H-BRD-K70693222-10.0
